Gene set: CPC018 A375 6H-tomoxetine hydrochloride-10.0
Species: Homo sapiens
Database: Enrichr library LINCS L1000 Chem Pert
Set type: genes differentially expressed after treatment with a drug or compound
Resource: https://clue.io/

Up-regulated or higher (15):
- ARID4B (AT-rich interaction domain 4B)
- CCKBR (cholecystokinin B receptor)
- IGF1R (insulin like growth factor 1 receptor)
- INO80B (INO80 complex subunit B)
- ITCH (itchy E3 ubiquitin protein ligase)
- KARS1 (lysyl-tRNA synthetase 1)
- KDM4A (lysine demethylase 4A)
- LAMA5 (laminin subunit alpha 5)
- LHCGR (luteinizing hormone/choriogonadotropin receptor)
- MDN1 (midasin AAA ATPase 1)
- NPRL3 (NPR3 like, GATOR1 complex subunit)
- OSBPL7 (oxysterol binding protein like 7)
- PPP2R5B (protein phosphatase 2 regulatory subunit B'beta)
- SNHG20 (small nucleolar RNA host gene 20)
- TAPBPL (TAP binding protein like)

Down-regulated or lower (19):
- IGFBP2 (insulin like growth factor binding protein 2)
- ATF7IP (activating transcription factor 7 interacting protein)
- NALF2 (NALCN channel auxiliary factor 2)
- ADRB3 (adrenoceptor beta 3)
- HCG4B (HLA complex group 4B)
- DNAJC4 (DnaJ heat shock protein family (Hsp40) member C4)
- CHD7 (chromodomain helicase DNA binding protein 7)
- APBB2 (amyloid beta precursor protein binding family B member 2)
- ADK (adenosine kinase)
- ACOX1 (acyl-CoA oxidase 1)
- DYRK1B (dual specificity tyrosine phosphorylation regulated kinase 1B)
- CAPRIN2 (caprin family member 2)
- H3C11 (H3 clustered histone 11)
- CASP3 (caspase 3)
- CLEC1B (C-type lectin domain family 1 member B)
- CLDN7 (claudin 7)
- PUM2 (pumilio RNA binding family member 2)
- ALDOA (aldolase, fructose-bisphosphate A)
- BCR (BCR activator of RhoGEF and GTPase)
